Set: BRD-K04887706_AKT-inhibitor-1-2_HT29_24_h_10_um
Species: Homo sapiens
Database: Harmonizome dataset LINCS L1000 CMAP Signatures of Differentially Expressed Genes for Small Molecules
Set type: small molecule perturbation
Association: gene-small molecule associations by differential expression of gene following small molecule perturbation
Measurement: gene expression by L1000 assay

Increased expression (73):
- 1060P11.3
- ABCC3 (ATP binding cassette subfamily C member 3)
- ABLIM1 (actin binding LIM protein 1)
- ADGRF5 (adhesion G protein-coupled receptor F5)
- ADIRF (adipogenesis regulatory factor)
- AKR1C1 (aldo-keto reductase family 1 member C1)
- AKR1C3 (aldo-keto reductase family 1 member C3)
- ALB (albumin)
- AMIGO2 (adhesion molecule with Ig like domain 2)
- AMOTL2 (angiomotin like 2)
- ANXA3 (annexin A3)
- ANXA4 (annexin A4)
- ASAH1 (N-acylsphingosine amidohydrolase 1)
- ASS1 (argininosuccinate synthase 1)
- C4BPA (complement component 4 binding protein alpha)
- CALR (calreticulin)
- CD24 (CD24 molecule)
- CD55 (CD55 molecule (Cromer blood group))
- CEACAM6 (CEA cell adhesion molecule 6)
- CPE (carboxypeptidase E)
- DAB2 (DAB adaptor protein 2)
- DDAH1 (dimethylarginine dimethylaminohydrolase 1)
- DEPP1 (DEPP autophagy regulator 1)
- DKK1 (dickkopf Wnt signaling pathway inhibitor 1)
- DNAJB9 (DnaJ heat shock protein family (Hsp40) member B9)
- DUSP6 (dual specificity phosphatase 6)
- DYNLT3 (dynein light chain Tctex-type 3)
- EDN1 (endothelin 1)
- EFNA1 (ephrin A1)
- EGR1 (early growth response 1)
- ERBB3 (erb-b2 receptor tyrosine kinase 3)
- FGG (fibrinogen gamma chain)
- GBP2 (guanylate binding protein 2)
- GLUL (glutamate-ammonia ligase)
- GNB5 (G protein subunit beta 5)
- HOPX (HOP homeobox)
- IFI27 (interferon alpha inducible protein 27)
- IFI6 (interferon alpha inducible protein 6)
- IL17RB (interleukin 17 receptor B)
- IL32 (interleukin 32)
- INSIG1 (insulin induced gene 1)
- LDLR (low density lipoprotein receptor)
- LGALS8 (galectin 8)
- MAFF (MAF bZIP transcription factor F)
- MVP (major vault protein)
- NAV2 (neuron navigator 2)
- NT5E (5'-nucleotidase ecto)
- NUPR1 (nuclear protein 1, transcriptional regulator)
- PAPSS2 (3'-phosphoadenosine 5'-phosphosulfate synthase 2)
- PDZD2 (PDZ domain containing 2)
- PTPRK (protein tyrosine phosphatase receptor type K)
- RAB4A (RAB4A, member RAS oncogene family)
- RBP4 (retinol binding protein 4)
- RHOB (ras homolog family member B)
- RNASE1 (ribonuclease A family member 1, pancreatic)
- RPL37A (ribosomal protein L37a)
- SAT1 (spermidine/spermine N1-acetyltransferase 1)
- SCD (stearoyl-CoA desaturase)
- SDC4 (syndecan 4)
- SEL1L3 (SEL1L family member 3)
- SELENOP (selenoprotein P)
- SERPINA1 (serpin family A member 1)
- SERPINB1 (serpin family B member 1)
- SERPINB9 (serpin family B member 9)
- SFN (stratifin)
- SFTPC (surfactant protein C)
- SPINK1 (serine peptidase inhibitor Kazal type 1)
- TCAF1 (TRPM8 channel associated factor 1)
- TFPI2 (tissue factor pathway inhibitor 2)
- TM4SF1 (transmembrane 4 L six family member 1)
- TNFSF10 (TNF superfamily member 10)
- TPP1 (tripeptidyl peptidase 1)
- TST (thiosulfate sulfurtransferase)

Decreased expression (30):
AQP9, NUSAP1, YKT6, SVIL, PRKCB, CRISPLD2, RPS4Y1, PIK3R1, TGFBR3, MAGEA6, EIF4G1, MAL, OLFM4, LTF, MAGEA3, PRC1, SMAD1, REG3A, NR3C1, HAT1, COL3A1, TNC, NETO2, COL1A1, GATA3,
POSTN, FAM171A1, HMGB2, SCGB2A2, KIF20A
